Organism: Mus musculus
Source: Enrichr library RNAseq Automatic GEO Signatures Mouse
Set type: genes differentially expressed between conditions of a GEO RNA-seq study

Up-regulated or higher (250):
1500009L16Rik, Abca1, Abcb1b, Abhd2, Abhd4, Acad11, Ada, Agpat4, Ahnak, Ahnak2, Ak1, Aldh1l1, Aldh4a1, Alyreffm13, Alyreffm14, Alyreffm15, Alyreffm16, Alyreffm17, Amotl1, Amotl2, Ano3, Apaf1, Arap2, Arhgap23, Arhgef17,
Arhgef4, Arl8a, Dok1, Atf5, Atosa, Atp9a, AU015836, Azin2, Baiap2, Btbd19, Btg1, Btg2, Calcoco2, Cald1, Capza1-ps1, Ccdc107, Ccn1, Ccn2, Ccng1, Cd109, Cd55, Cd81, Cdc42bpg, Cdkn1a, Celsr1,
Cep170b, Cercam, Cgref1, Cldn4, Cln8, Col4a1, Col4a2, Cpeb2, Cpne2, Cpt1c, Cpz, Creb3l1, Crip2, Cryab, Csnk1g1, Ctsd, Cyp1b1, Cyyr1, Dcaf12l1, Dcxr, Ddit4, Ddit4l, Ddr1, Def6, Dgka,
Dglucy, Dlg5, Dzip1, Ece1, Eda2r, Ei24, Eif1ad7, Eng, Ephx1, Ercc5, Fat1, Fbxl20, Fbxw9, Fcgbpl1, Fgfbp1, Fkbp10, Flnc, Foxo3, Gaa, Galnt6, GM21293, Gpn3, Gpx3, Gtf3c1, Hdac6,
Hmcn2, Hmox1, Hpcal1, Hsdl2, Hspb8, Hspg2, Hyal1, Igdcc4, Inka2, Inpp5d, Inppl1, Irs2, Itm2a, Jag2, Jun, Kbtbd11, Kif18b, Kif1c, Klf6, Klhdc7a, Klhl26, Klhl42, Lamc2, Lamp2, Ldlrap1,
Limk2, Lpar6, Lpin1, Lpp, Lrpap1, Lrrc28, Lrrfip1, Ltb4r1, Ltb4r2, Man2b1, Map3k20, Map3k9, Mapkapk3, Mdga1, Mdm2, Mfge8, Mme, Mmp15, Mmrn2, Mvp, Myo1e, Myof, Nectin4, Neurod1, Nkx2-9,
Nodal, Notch3, Npnt, Nudt18, P2rx7, Pakap, Pam, Pcdhgc3, Pcyox1l, Pdcd6ip, Perp, Phlda3, Pid1, Pidd1, Pierce1, Pitpnm2, Plaur, Plcd4, Plec, Plekhg1, Plin2, Plk2, Plod2, Pltp, Plxdc2,
Plxna1, Plxnb2, Pm20d1, Ppard, Ppp2r2c, Pros1, Prrg4, Ptgs2, Ptk2b, Ptk7, Ptp4a3, Ptpn14, Rab23, Rap2a, Rap2b, Rb1, Rgs12, Ripk4, Rtkn, Sack1h, Sap30bp, Sash1, Sbk1, Scn3b, Sdc4,
Sec24b, Serinc3, Serinc5, Serpine2, Serpinh1, Sfn, Shisa4, Slc19a2, Slc27a3, Slc29a4, Slc4a11, Slc4a8, Srgap2, Ssc5d, St14, Susd4, Susd6, Synm, Sytl1, Tap1, Tbc1d8, Tbx4, Tdrp, Tef, Tek,
Tfap2c, Timp2, Timp3, Tmem19, Tmem43, Tmtc3, Tnfrsf10b, Tom1l2, Tpp1, Trp53i11, Trp53inp1, Trp73, Ttc28, Ttll6, Tubb6, Vcan, Vwa5a, Wasf2, Wdr35, Wls, Zbtb10, Zfp365, Zfp385a, Zscan4f, Zyx

Down-regulated or lower (250):
Qdpr, Gm28438, Enpp3, Cmah, Gbx2, Fam169a, Hck, Lefty2, Anp32e, Zfp428, Inhbb, Trim2, Dut, Rest, Grhl2, Zfp532, Sumo1, Pkm, Shmt2, Nfib, Fam111a, Gpd2, Syce2, Anp32a, Gmnn,
Cyb5b, Mthfd2, Morc1, Scd1, Itpk1, Mapk6, Ruvbl1, Lef1, Scd2, Gemin4, Acsl3, Pnp, L1td1, Pcna, Mif, Samd1, Mthfd1l, Ccne1, Tfdp1, Hsd17b14, Shmt1, Rcc1, Slc16a1, Abcg2, Spata13,
Hmgb1, Tpi1, Zfp985, Skp2, Snrpg, Slc25a5, mt-Nd1, F2rl1, Bahcc1, Osgep, Gabbr1, Champ1, Stag3, Rigi, Uhrf1, Nup210, Aplp1, Lefty1, Ldha, Myc, Anp32b, Nlrc4, Zfp518b, Adam23, Anxa11,
Mov10, Phgdh, Dnmt3b, Ccnb1ip1, Mrpl12, Utp14b, Snrpe, Cbx1, E2f8, Pycr2, Crybg3, Cbx3, Ptges3, Usp1, Hmces, Socs2, Ppp2r5a, Msantd2, Lsm6, Gm9531, Sgk1, Notch4, Dhfr, Emb, Fkbp4,
Slc7a3, Pck2, mt-Nd2, Cdc6, Hirip3, Cacybp, Adgrl1, Lrrc2, Ppm1j, Pfkp, Ccnd3, Glul, Epas1, Dpy30, Sinhcaf, Bmp4, Pgk1, Wdr43, Mindy1, Nr0b1, Bpnt1, Tipin, Fkbp5, mt-Nd3, Hmga1b,
Rpl22l1, Dnmt3a, Bcl3, Xrcc5, Psip1, Apobec3, Cdca7, Timcc, Zcchc10, Gm28661, Snrpa1, Parp1, Nucleolin, Zmat4, Lmnb1, Ybx3, Pdzd4, Nphs1, Zbtb8a, Slc16a3, Tomm5, Bzw2, Ly6e, Eif1ax, Naa10,
Ptma, Fgf15, Rpl3, Fbxo5, Tgm3, Nopchap1, Stmn2, Hk2, Rrp1b, Nectin1, Rpl7l1, Igf2bp3, Cripto, Foxd3, Snrpn, Lgr4, Kmt5a, Myrf, Snu13, Zic5, Glt1d1, Sall1, Trh, E2f4, Srsf7,
Set, Sumo2, Notum, Pabpc4, Zfp740, Dhodh, Grb7, Pcbp4, Amd1, Idi1, Rps6ka6, Mtcl3, Pcna-ps2, Tuba4a, Pdk1, Lyar, E2f2, Nop10, Jade2, Nudt19, Isy1, Nptx2, Gsr, Tk1, A2m,
Spry4, Ppil1, Pfkl, Nap1l1, Gli2, Usp28, Dtx3l, Pold2, Enox1, Phf11d, Tfrc, Gldc, Ivns1abp, Ranbp1, Cd59b, Psat1, Rpl3-ps1, Tkt, Hspd1, Cmpk1, Hopx, Ccne2, Bend3, Exoc3l, Tcof1,
Zfp459, Slc39a10, Aldoa, Dmtn, Mdk, Pgam1, Pou4f2, Gfpt2, Slc7a5, Ppid, Atic, Slc20a2, Nolc1, Esyt1, Rragb, Ppa1, Fgf17, Vars1, Sms, Mcm10, Trf, H2az1, Pclaf, H2-M5, Nasp

Gene set: Wdr43 Binds Prevalently Open GSE110358 1
Study: GSE110358
